Trypanosoma cruzi_human_fibroblast_GDS4574_microbe:241
Homo sapiens, Enrichr library Microbe Perturbations from GEO

Study: GDS4574
Set type: genes differentially expressed after infection
Resource: http://www.ncbi.nlm.nih.gov/geo/

Up-regulated or higher (337):
HOXA9, PFKM, RPN2, FOXF2, TIMP1, SLC9A6, REV3L, PFN2, FAU, HLA-A, BEX1, CKAP4, GTF2IP1, RPL41, SEC13, METRNL, NUSAP1, PXDN, FGD5-AS1, PLIN2, NFIL3, BASP1, COL1A2, FOXQ1, TRIM22,
DUSP10, UQCRH, SDHA, SOX4, TIPARP, TMEM167B, ADAMTS1, CCNI, TOP2B, KARS1, PSMD1, SEC31A, HSD17B12, RUVBL2, ARMCX6, AXL, PI4KAP2, MYLK, H4C3, RPL14, NEK7, TCEA1, PCDH18, ARL6IP1, RPL3,
TGFBR3, KLF4, SDCBP, EIF3E, MYH10, SLC7A5, RPL26, FTL, PRKAR1A, PTTG1, RPS15, H1-0, HSP90AB1, ZCCHC24, PSMC1, CREB3L2, SNRPB, HDGF, NID2, FKBP9, MTCH1, HERC4, CHCHD2, CD151, ARMCX1,
SQSTM1, GPI, CXXC5, UFD1, NID1, NCOA4, SERPINH1, JTB, FBN1, FUCA2, AP2M1, SLC39A10, AHR, PSMB7, IGFBP4, PLPP1, MYOCD, CYP1B1, THY1, DCN, RPL30, NQO1, LTA4H, EIF4B, IFITM2,
PSMB3, HSPD1, BEX3, CAPZA1, NPM1, MRGPRF, PSMD2, CYFIP1, PDZRN3, TSHZ1, IFITM3, BDKRB2, AP3S1, NME1, LGALS3, PTGS1, IRF2BPL, SRSF9, CCNG1, TALDO1, CS, NDUFS5, HMGN3, FSTL1, KPNA2,
TYMS, UQCRC1, TFAP2A, PBX1, HNRNPK, DDIT4, GBE1, ARHGAP21, GDI2, CDKN1A, CRISPLD2, SEC11A, SOCS5, TGFBI, LAPTM4B, BRD8, ADH5, IARS2, SURF4, UCHL1, HIF1A, UBE2S, H3P6, PRRX1, GNAS,
NBPF10, PFDN2, UBE2E3, EPHA4, HADHB, RAB13, H1-10, AMZ2, RPL22, NOMO2, NONO, DDOST, PAM, FAT1, COL4A2, COL3A1, HMGB1, ETFA, EIF3CL, NUP37, HACD3, SLC35E2B, TCEAL9, SDHAP1, RACGAP1,
UBE2E1, CDIPT, GNG11, ID1, ARMCX2, TXNIP, PUM2, ZBTB4, PSMA6, ATP5MC2, MLLT11, AVPI1, LAMP1, LXN, PARP1, COX4I1, TWIST2, CHP1, RTRAF, HMOX1, CD81, CD248, PRC1, SOD1, SNX9,
MT-CO1, APCDD1, COL6A2, MT-ATP6, PUM1, ISCU, YBX1, SLC25A6, LOC389199, MRPS24, TM4SF1, SEPTIN2, CDC25B, UBE2NL, CEBPB, ATP5F1A, RPLP0, PDIA6, PABPC1, CCNG2, RAB9A, GTF2IRD1, GEM, ATP1B3, XRCC5,
MELK, IFITM1, IL1R1, COX7A2L, ZMIZ1, HEXB, KLHDC2, DNAJA1, SPARC, SRXN1, AHRR, BIRC2, SPCS2P4, ATP5F1B, MT-ND3, LDHB, QARS, SUMO3, PTGR3, TMEM230, MIF, NEAT1, STK24, MKNK2, AK3,
WNT5A, TIMP2, SMC4, PTPRO, EBPL, PTTG1IP, ST13, LAMC1, PGRMC1, BTG1, MRPL33, TRMT112, MARCHF6, PPP1CC, CYB5R3, NBPF14, NBPF15, CUL4B, ARL6IP5, RBBP7, RRM2, S1PR3, RPL13A, UGDH, CAT,
ACADVL, PSAP, HNRNPA1P10, TXNDC5, TM9SF2, ATRAID, CLTC, RPL12, PSMB4, EIF4H, PNRC1, PARK7, RABAC1, P4HA1, THBS2, MYH9, HEXIM1, TOP2A, CDKN1B, ID2, RPS18, ADAR, AKR1C1, PCOLCE, RPS4Y1,
TKT, MAGED1, RARS1, LRP11, ECHS1, PSMG2, MT-ND2, AKR1B1, HLTF, CHMP1B, PLOD3, CXCL12, AKR1C2, COPB1, SNAI2, COL6A3, YWHAZ, OSR2, IMPDH2, HMGB2, RRM1, LITAF, XPO1, FAM50A, TMBIM6,
CKS2, YWHAQ, PDGFRA, HMGN1, FAM167A, LAPTM4A, STC2, NFIC, TBX3, MAT2B, EEF1G, PTGES3

Down-regulated or lower (263):
ACTA2, ACTB, ACTBP9, ACTG1, ACTN1, ACTR3, ADM, AJUBA, AMD1, AMOTL2, ANXA1, ANXA2P2, ARF4, ARF6, ARHGAP18, ARPC3, ARPC5, ARRDC4, ASNS, ATP5MJ, ATP5PF, ATP8B1, BCAR3, BRIX1, C12orf75,
C1orf198, CALM2, CAV1, CAV2, CCDC71L, CCL2, CCN1, CCN2, CCND1, CD63, CDC42EP3, CEMIP, CFL2, CITED2, CLIC1, CNN2, COL1A1, CRIM1, CSRP1, CTNNAL1, CTSC, CYTOR, DAB2, DDX21, DDX47,
DKK1, DLC1, DNAJB4, DRAM1, DSTNP2, DUSP1, DUSP14, DUSP6, DYNLL1, EEF1A1, EGR1, EIF1, ELL2, EMP1, ERRFI1, EVA1A, F3, FERMT2, FGF2, FGF5, FHL1, FHL2, FLNA, FOSL1, FOXD1,
FRMD6, FSCN1, FST, FZD7, GADD45A, GAS6, GBP1, GJA1, GLRX2, GNG5, GRAMD2B, H2AZ1, HAS2, HMGA1, HNRNPH1, HSP90AA1, HSPA8, HSPB1, IER2, IER3, IER5, IFNGR2, IGFBP3, IGFBP5, IMPA1,
INSIG1, IRS2, JUN, KCNN2, KLF2, KLF6, KRT10, KRT19, KRT33A, KRT34, KRTAP1-5, KRTAP2-3, LASP1, LBH, LDLR, LGALS1, LOC100505584, LOC100507328, LOX, LOXL4, MACIR, MAP2K3, MARCKS, MCL1, MEA1,
MIR1244-3, MIR22HG, MSMO1, MT-CO3, MT-ND4, MT1E, MT1F, MT1H, MT1HL1, MT1X, MTHFD2, MYADM, MYC, MYL12B, MYL9, NABP1, NEDD1, NET1, NEXN, NNMT, NOP10, NUAK1, OXTR, PABPC3, PALM2AKAP2,
PEA15, PFN1, PHC2, PHLDA2, PLAU, PLAUR, POMP, POTEKP, PPIA, PRAG1, PRDX6, PRNP, PSAT1, PTGS2, PTMA, PTS, PTX3, PXDC1, RAI14, RAN, RAP1B, RCAN1, RDH10, RGMB, RGS4,
RHOA, RHOB, RIN2, RND3, RPL10A, RPL13AP6, RPL17, RPL21, RPL22L1, RPL23, RPL24, RPL27, RPL29, RPL35, RPL35A, RPL36, RPL36AL, RPL39, RPL7, RPL8, RPS12, RPS13, RPS14P3, RPS2, RPS24,
RPS25, RPS6, RPS7, RPS8, RRS1, RTN4, S100A16, S100A4, SBDS, SDC4, SELENOF, SERPINE1, SH2B3, SH3BGRL3, SH3BP4, SH3RF1, SHROOM3, SKP2, SLC20A1, SMURF2, SNRPG, SRP19, SRSF2, SSR3, ST3GAL5,
STARD4, STK17A, SULF1, SUMO2, SYNC, TGFB1I1, THBS1, TLE4, TMEM158, TMEM200A, TMSB10, TMSB4X, TNFRSF11B, TNFRSF12A, TOP1, TPD52L2, TPM1, TPM4, TRNP1, TUBA1A, TUBA1B, TUBA3C, TUBB3, TUBB4B, TUBB6,
UAP1, UBC, UGCG, UHRF1, USP53, VASP, VCL, VEGFC, WNT5B, YWHAH, ZFAND5, ZNF320, ZYX
